Organism: Homo sapiens
Source: Enrichr library Disease Perturbations from GEO
Set type: genes differentially expressed in disease samples or models against controls
Resource: http://www.ncbi.nlm.nih.gov/geo/

Up-regulated or higher (323):
ADAM10, ADAMTS1, AGA, AKR1C3, ALOX5AP, ANKRD22, ANLN, AP1S2, ARHGAP12, ARHGAP42, ASPA, ATF1, ATG4C, ATP8B4, B3GLCT, BAZ1A, BCHE, BCL2A1, BLNK, BMI1, C12orf75, C1QB, C1QC, C21orf91, CA2,
CALB1, CALB2, CAPN3, CARD16, CARTPT, CASP1, CASP4, CAV1, CCL8, CCNE2, CCR1, CD14, CD164, CD69, CDH19, CFH, CFI, CH25H, CHN2, CLCA4, CLEC2B, CLIC2, CNDP1, CNKSR3, COBL,
COL21A1, CP, CPAMD8, CPVL, CSF2RB, CSTA, CTSC, CTSS, CXCR2, CXCR4, CYP1B1, CYP4F3, DDIT4, DDIT4L, DENND2D, DLG1, DNAJB1, DNAJB4, DNAJB6, EED, EFEMP1, EIF1AY, EMCN, ENPP2, ENPP4,
ENPP5, ENPP6, ENPP7, ERBIN, EVI2A, EVI2B, F5, FAM81B, FBXL8, FCER1G, FCGR1BP, FCGR1CP, FCGR2B, FCGR3A, FCGR3B, FGL2, FOS, FOXB1, FOXO6, FPGT, FRYL, GABRA1, GAD1, GATM-AS1, GBP3,
GEM, GIMAP2, GLTP, GNA13, GNAI1, GOLGA7, GPAM, GPNMB, GPR160, GPR25, GPR34, GPR65, GPR84, GRAMD2B, GREM1, GRM3, H2AC6, H2BC10, H2BC12L, H2BC4, H2BC9, HAMP, HAT1, HCAR3, HHIP,
HLA-DMA, HLA-DPA1, HLA-DQA1, HLA-DRA, HLA-DRB5, HMOX1, HNRNPH3, HPGDS, HPSE, HRES1, HSD11B1, HSD17B6, HSP90AB1, HSPA1A, HSPA1B, HSPA6, HSPB9, HTR2C, ID2, ID2B, IER3, IGSF6, IL1B, IL7, IMPA2,
INTS13, ISLR2, ITGA6, KBTBD7, KCNJ2, KDM5D, KIT, KLHL32, KLHL4, KLRC1, KRCC1, KRT3, L3HYPDH, LACC1, LAMP2, LAPTM5, LINC00320, LINC00869, LOC100287696, LOC100288092, LOC100288221, LOC100506019, LOC100506266, LOC100506585, LOC100506725,
LOC100506851, LOC100507140, LOC100510649, LOC389765, LOC653160, LOC729658, LPAR1, LRRN1, LTF, LY96, LYVE1, LYZ, MAFB, MAN2A1, MAP4K5, MAP7, MEGF10, MEIS2, MINDY2, MITD1, MNDA, MOG, MOSPD2, MRGPRX3, MS4A14,
MS4A6A, MS4A7, MSLN, MYO1E, MYOT, NAT1, NCAM2, NDP, NDRG2, NECAB1, NFIL3, NR2E1, NR3C1, OLR1, OMA1, OR2L13, OR51A1P, OR7A5, OTX2, P2RX7, P2RY12, PCDH11X, PCDHGA6, PCK1, PCP4,
PCP4L1, PDK4, PEX12, PICALM, PIP4K2A, PLA1A, PLA2G4A, PLA2G7, PLAC8, PLCL1, PLGLA, PLPP2, PRRG1, PRRX1, PSAT1, PTGR2, PTGS2, PTPRK, PVALB, PWWP3B, PXK, RAB9A, RAI14, RANBP3L, RELN,
RFTN2, RHBDL2, RNASE4, RPRML, RPS4Y1, RRP9, RTP5, S100A12, S100A8, S100A9, SALL1, SCIN, SERTM1, SGPP1, SHISA3, SLAIN1, SLC16A9, SLC1A2, SLC31A2, SLC32A1, SLC38A2, SLC39A12, SLC39A6, SLC44A1, SLC47A1,
SMIM15, SNAP23, SORT1, SOWAHA, SPHKAP, SPOCK3, SRGN, SST, ST18, STAG2, SYPL1, TAF1A, TARP, TCIM, TDRD6, TFEC, TLR2, TLR7, TM4SF18, TM6SF1, TMEM238, TMEM243, TMEM45A, TMTC2, TMX1,
TNFAIP6, TNFRSF11B, TNFSF13B, TOR1AIP1, TRGC2, TRIM16, TRIM22, TSPAN8, TWSG1, TXLNGY, UGT1A, UGT8, USP31, USP9Y, VAMP3, VCAN, VXN, ZBED8, ZBTB6, ZDHHC20, ZFPM2, ZNF146, ZNF680

Down-regulated or lower (276):
MEG8, SDC1, MARK4, TMEM130, KCNB1, OXTR, OR2W3, CRABP1, LOC100507165, GNG3, ST20-AS1, CFAP119, CNTNAP1, PCSK1, SATB1, STX1A, LOC158863, ZP3, MATN3, RAB36, RDH12, TH, FLJ16779, LOC100507226, LOC100128727,
PRPH2, EME2, SRRM4, RIIAD1, FOXA1, PLBD2, VGLL3, RAP1GAP2, THY1, NR4A2, NISCH, CORO2A, LOC286367, SSBP3, FLJ30901, GABRA3, DMTN, TRPC6, LRRC55, ALDH1A1, KCNS3, GBF1, SYT3, TRPV1, DLK1,
SLC10A4, ABCA5, DPYS, SYT17, RFPL1S, BASP1, CACNB3, SPTBN2, LMTK3, SLITRK3, NPM2, APBA1, CKMT1A, RGS7BP, LOC441052, ARMH4, LOC100509558, APOC1, CALN1, UNC13A, SLC35D3, LINC00632, LOC100134317, CDK5R2, CNTN4,
ANKRD30BP2, EID2B, CCNA1, CLSTN2, CSDC2, B4GALNT1, TBC1D30, EN1, CDH8, SMIM10L2B, CATSPERG, MSTO1, ASB5, MIAT, PITPNM1, HAR1A, APLNR, VSIG10L, FAM43B, CNIH3, RTL9, LBH, CPB1, SV2C, NCR3LG1,
CALY, RUNDC3A, TVP23A, FXYD7, FGF13, SEMA3G, ATCAY, LOC100505656, CAMKV, TOX2, AHNAK2, GLT1D1, MAP7D2, PCDH8, CYP27C1, GBE1, CRMP1, PAK6, CCDC184, CARM1, FABP7, ZAR1, LOC101928307, BSN, TWIST1,
EFHB, CACNA1G-AS1, TTC21B, AGTR1, JAKMIP1, GGT5, TOP6BL, DRD2, KCNJ6, ZNRD2, DCX, IK, EXOC3-AS1, DACH2, NCAPG, SEPTIN3, NTSR1, LRRC73, KIFC2, MIR124-1HG, RGS8, INSM2, SIAH3, IGFBPL1, GPR26,
SLC17A6, FBXO16, ELAVL2, CNTNAP2, SLITRK5, CLEC4GP1, RELL2, L1CAM, CAMK1G, INSYN1, LOC284219, CT45A1, GABRA4, FST, CBLN1, LRPAP1, CBLN2, LOC285074, GFRA1, KCNK12, B4GALT6, KLHL13, GRHL3, XKR4, ATP13A2,
MAMDC2, RAB15, MAST1, PI4KA, FBXO31, SLC2A6, CCK, NRN1, RALYL, ROBO2, CADPS2, MIR4500HG, OVOS2P, KCNT2, TPBG, LMO3, SYT4, CALM3, RAB3A, PLCXD2, FAR2P2, KIAA0319, SV2B, ANK1, MAN1C1,
LOC100287676, POMZP3, AMPD2, OLFM3, GPRC5A, DISP2, FRMPD1, CFC1, PHF24, SEZ6L, MPPED2, SV2A, LOC100507194, AOC3, XIST, KNSTRN, CHSY3, UNC13C, TDRD5, RET, RIT2, JPH4, ADRA2A, STYK1, PHYHIP,
PCYOX1L, MIR124-2HG, LPO, RBM3, FAM86B1, SLC6A3, DIRAS2, CNTN6, GRIA1, CHD5, KIF21B, DCTN1-AS1, ATP8A2, LOC100287689, DAPL1, SLC18A2, KANK4, CUX2, HBA1, CELF5, LOC283270, ENTREP2, SLC45A1, SYNGR3, FAM110C,
CELSR3, SUSD1, SLC2A13, SNX32, LOC100286909, PTPN20, SLC8A2, C2orf80, RIMS3, ATP6V0E2, VAT1, TANGO2, GDPD5, HCFC1R1, HARS1, SCN3B, PIGZ, ARC, LOC100288310, MEG9, LOC285178, ANKRD34C, PTPRN, SLC13A5, RTN2,
PRRT3

Set: Lewy body dementia DOID-12217 human GSE49036 sample 1069
Study: GSE49036
